Organism: Mus musculus
Source: Enrichr library RNAseq Automatic GEO Signatures Mouse
Set type: genes differentially expressed between conditions of a GEO RNA-seq study

Up-regulated or higher (250):
D630023F18Rik, Hs3st3b1, Zfp773, Dmd, Ect2, Tfcp2l1, Zfp459, Cdkn2b, Zc3h7a, Bbc3, Gstp1, Eng, Cdh2, Alg1, Fbrs, Tfeb, Slc4a2, Hectd1, Cyb5r2, Zfp932, Rigi, Elovl1, Atp6v0b, Sned1, Etnk1,
Ddhd1, Snx29, Pclo, Hic2, GM28048, Bcl3, Gm8488, Mapkapk3, Slc6a8, Pcolce, Degs1, Elovl6, Slco4c1, Pank3, Zfp268, Abca8b, Homer3, Tdh, Spata31d1a, Star, Mtus1, Osbp, Rfx2, Smox, Ubl3,
Nr3c1, Klhl8, Gm5784, Eda2r, Synpo2l, Madd, Esrrb, Tob2, Snx25, Msln, Hmgcs1, Slc8b1, Nsdhl, Diaph2, Afap1, Kifc5b, Dusp4, Sat1, Artn, Anxa11, Fmn2, Tek, Slc1a4, Gm11620, Arhgap42,
Pdzrn4, Arhgef18, Mafk, B4galnt3, Bambi, Ap3b2, Ddhd2, Tenm4, Sstr5, Mbnl2, Esyt1, Cyp51, Arid5b, Sdc4, Klf4, Gna15, Notch1, Spata31d1b, Inpp5d, Ppfibp2, Tanc1, Ldlr, Nhsl3, Pla1a, Jph1,
Agtrap, Plpp3, St3gal3, Hmces, Ahnak2, Megf11, Dhcr7, Phc1, Impact, Ajuba, Mapt, Zswim8, Amz1, Tcte2, Tob1, Slc38a2, Cers4, Pdzd2, Ranbp17, BC067074, Gm14443, Zfp36l1, Chka, Insig1, Dhcr24,
Zfyve26, Acsbg3, Idh1, Edem1, Micall1, Ric8a, Pou4f2, Kifc1, Zfp710, Ltbp4, AI606181, Nlrp4f, Slc12a8, Ikbkb, Crispld1, Slc31a2, Smok4a, Apela, Klf5, Ube2l6, Lats2, Sema4b, Gcnt2, Dgka, Renbp,
Ptp4a3, Trp53inp2, Idi1, Rictor, Hes6, Gm8113, Etl4, Stk38, Zfhx3, Tom1l2, Epb41l4a, Pmm1, Pcmtd1, Slco4a1, Suz12, Ikzf5, Cfp, Lamb2, Icam1, Irak3, Sqle, Wdr62, Ell2, Msmo1, Ei24,
Srebf2, Cdkn1a, Hmgcr, Gprc5a, Cthrc1, Nr4a1, Mpc1, Igsf23, Slc39a4, Dusp10, Sos2, Rsph6a, Gse1, Chrd, Plekhm1, Srgap3, Lama3, P2rx7, Tmem43, Veph1, Cat, Rmc1, Pwwp2b, Il6st, Syn1,
Parp4, Crem, Chst1, AC152063.15, Acot9, Trp53inp1, Col11a2, Cdk6, Sertad1, Foxj1, Syk, Stat3, Shank1, Bmi1, Txlnb, Jup, Efhb, Gpa33, Kcnc3, Arhgap23, Lasp1, Tmem181a, Raet1e, Atp6v1h, Tap1,
Lcor, Kcnk5, Pou4f3, Rusc2, Mafg, Stx5a, Shisa6, Gli1, Olfml1, Klf3, Bcam, Trim11, Hivep2, Tpd52l1, Fah, Pdk4, Tmem263, Mcam, Socs3, Arhgap44, Sh3tc1, Borcs6, Aacs, Prune2, Socs2

Down-regulated or lower (250):
Acan, Acp1, Actr3, Adarb1, Adsl, ADSS, Aif1l, Ak6, Akap5, Alg3, Ammecr1, Ankmy2, Anp32e, Aplp2, Armc10, Arrb2, Arrdc4, Asf1a, Atad1, B4galnt1, Bmp4, Bok, Ca14, Cacybp, Camkv,
Capza2, Carm1, Cbx3, Cbx5, Ccdc40, Ccna2, Ccnd1, Cct8, Cdc26, Cdca7l, Cdca8, Cecr2, Chchd1, Cntnap2, Crym, Cse1l, Ctcf, Ctps1, Dbn1, Ddx10, Dek, Dlg4, Dna2, Dpy19l1, Dut,
Eif1ax, Eif1b, Eif3c, Eif4e, Eif5b, Emd, Enpp2, Epha8, Evc, Fabp5, Far2, Fchsd2, Fgf15, Fip1l1, Foxo1, Fsaf1, Gart, Gdpd1, Glmn, Gm15387, Gm20604, Gm7488, Gprin1, Hey1, Hmgb1,
Hmgn2, Hnrnpa1, Hnrnpc, Hnrnpd, Hnrnpdl, Hnrnph3, Hnrnpll, Hopx, Htatsf1, Ift57, Igfbpl1, Impdh2, Inpp5f, Ipo5, Irx3, Itm2c, Ivns1abp, Kdm1a, Klhl23, Kpna3, Lig3, Limd2, Lin28b, Llgl1, Lrig3,
Lsm12, Lsm6, Lyar, M6pr, Map7d3, Marcksl1, Matr3, Mcm4, Mcm6, Me2, Meaf6, Melk, Mesd, Metap2, Mlf1, Mns1, Moap1, Morf4l1, Pfn2, Mrfap1, Mrpl13, Mtmr7, Mycl, Nanog, Nap1l1,
Nasp, Nbn, Ncan, Ncbp1, Ncs1, Nlgn3, Nnt, Nono, Ntrk2, Nudcd1, Nudt21, Nufip1, Nup205, Nup54, Pabpc4, Paics, Paip2b, Pals2, Pask, Pbdc1, Pcbp1, Pclaf, Pde4b, Pdha1, Pelo,
Pfdn2, Pfdn4, Phax, Phf6, Phtf1, Pip4k2a, Pak1, Pnma8a, Ppat, Ppm1g, Ppp1cc, Ppp2ca, Ppp2r3c, Prps1, Prpsap2, Psip1, Ptges3, Pycr2, Pycr3, Rabl3, Rac1, Rangap1, Rassf2, Rbm8a, Rfc3,
Rfwd3, Rhebl1, Rhoa, Rln3, Rpap3, Rps6ka6, Rrm1, Rrm2, Sall2, Samhd1, Scaf11, Sdha, Septin11, Sgpp2, Slbp, Rfc1, Slc30a1, Smarca5, Sms, Snrnp40, Snrpa1, Snrpd1, Sorbs2, Sox4, Spock2,
Spon1, Srl, Srsf9, Ssrp1, St6gal1, Stk39, Stox2, Sumo2, Supt16, Suv39h2, Tcfl5, Tdrd1, Thra, Tma7, Tmem100, Tmpo, Tnpo1, Trim33, Trim44, Trim46, Tspan4, Ttc21b, Tti1, Tubb5, Txnl4a,
Ube2k, Ube2r2, Ubr7, Uqcrc2, Utp11, Vamp3, Vapa, Vdac2, Vil1, Vrk1, Vrtn, Wdhd1, Wnt5b, Xlr, Ywhae, Zc3h14, Zcchc18, Zfp184, Zfp280c, Zfp36l2, Zfp512, Zfp608, Zfp687, Zfp706, Zmynd8

Gene list: Data Differentiating Embryonic Day2 GSE81095 1
Study: GSE81095
